Organism: Homo sapiens
Source: Enrichr library Sciplex Drug Perturbation Signatures 2025
Set type: genes differentially expressed after treatment with a drug or compound
Resource: https://jaspar.elixir.no/

Up-regulated or higher (499):
ABCC1, ABI2, ACACA, ACAP2, ACOT9, ACTG1, ACTR3C, ADAMTS14, ADGRB3, ADGRV1, ADH5, AFF1, AFG1L, AFG3L2, AGAP3, AKAP8L, AKR7A2, ANAPC1, ANAPC16, ANK1, ANK3, ANKIB1, ANKRD17, ANO6, AP3M1,
AQR, ARB2A, ARHGAP18, ARHGAP25, ARHGAP6, ARID4B, ARL13B, ARRB1, ASCC1, ASCC3, ASH1L, ASPM, ATG5, ATP5MC3, ATP6V0D1, ATXN2, BAIAP2L1, BCAP31, BCL2L1, BCL7B, BID, BORCS5, BRD4, BRI3BP, BRIP1,
BTBD1, BTG1, BUB1B, CAMK2G, CAPRIN1, CARS2, CBFA2T2, CCNI, CCT7, CD320, CD46, CDC42BPA, CDC42BPB, CDKAL1, CELSR2, CENPE, CENPK, CEP290, CEP85L, CHCHD2, CHD3, CHD9, CHKA, CHMP6, CLIC1,
CLIC4, CLPTM1, CMBL, CMC2, CNOT1, CNST, COG5, COMMD1, COMT, COPB1, CORO2A, COX5B, COX6C, COX8A, CPT1A, CREB3L1, CSDE1, CSNK2A2, CTR9, CTSD, CUTA, CUX1, CYP20A1, CYRIB, DARS1,
DBF4, DCP1A, DDX17, DENND5B, DENND6A, DGUOK, DHDDS, DHRS7B, DIAPH1, DIAPH3, DIP2B, DIS3L, DLGAP4, DNAJB14, DNM2, DOT1L, DPP9, DTL, DYNC1H1, DYRK1A, EDC3, EEA1, EHMT1, EIF2A, EIF4E,
EIF4G1, ELAPOR2, ELAVL1, ELOF1, ENO1, ENOSF1, ENTPD4, EPB41L5, EPHB6, ERN1, ERV3-1, ESYT1, EZH2, FADS2, FAM120B, FAM174B, FANCA, FANCC, FAU, FBXL17, FLNA, FLNB, FLOT2, FOXO3, FSCN1,
FTSJ3, FUS, GAB2, GAPDH, GMPR, GNB2, GNL2, GOLGA2, GPATCH2L, GPHRA, GPR137, GRB10, HADHA, HBA1, HBG1, HBG2, HCFC1, HECTD1, HELZ, HEMGN, HERC2, HILPDA, HIPK2, HMGCS1, HMOX2,
HNRNPM, HOXB3, HSP90B1, HSPG2, HUWE1, HYCC2, IARS1, IFNAR1, ILKAP, IMMP2L, INO80, INTS6, IQSEC2, ITFG1, ITPR3, KATNA1, KDELR1, KDM4C, KDM5B, KIAA0232, KIAA0319L, KIF13A, KLHDC10, KLHL20, KRT18,
KRT8, LAMP2, LANCL2, LARS1, LCORL, LGALS1, LIN52, LPGAT1, LRP10, LRP8, LRRC41, LRRC58, LRRFIP2, LSM4, LUC7L, MACF1, MACO1, MAPKAPK2, MARCKSL1, MARK4, MBNL3, MBOAT7, MBTD1, MCU, MED13,
MED13L, MEGF6, METTL15, MICU1, MIGA1, MLEC, MMAB, MOV10, MRE11, MRPS18A, MTF2, MTHFR, MVD, MYBBP1A, MYSM1, NAA25, NACA, NACC1, NAE1, NAT10, NAV1, NBAS, NCLN, NCOA3, NDUFC2,
NEDD4, NFATC3, NKTR, NLK, NLN, NMNAT3, NOLC1, NPC1, NPLOC4, NT5DC2, NUCB1, NUCKS1, NUP153, NUP160, NUP214, NUP43, NVL, OCIAD1, OGA, ORC6, OSBP, OSBPL2, OSBPL8, OSBPL9, OXSR1,
P4HA1, PACS1, PALS2, PARD6B, PCBP2, PCMT1, PDE7A, PDIA6, PDLIM5, PDLIM7, PDPR, PGM3, PHC3, PHF21A, PHGDH, PHIP, PHTF2, PI4KA, PIF1, PIK3CB, PILRB, PLCL1, PLEC, PLIN4, PLK1,
PLOD1, POGZ, POLK, POLR3B, POM121C, PPDPF, PPHLN1, PPIG, PPIL1, PPIP5K1, PPM1F, PPP1CA, PPP1R9B, PPP2CA, PRKAR2B, PRKD2, PRKN, PRMT7, PRPF40A, PRPF40B, PRR14L, PRRC2C, PSMD4, PSMD5, PSME4,
PTBP2, PTK2, PTP4A2, PTPN9, PTPRF, PURA, PUS10, QRSL1, RAB10, RAB3GAP1, RAB40C, RAD51B, RAI14, RAP1B, RAP1GDS1, RAVER1, RB1CC1, RBBP6, RBMX, RELN, RHOBTB3, RHOT1, RICTOR, RIOK3, RNF213,
RNF24, RNF4, RPL10A, RPL18, RPL18A, RPL19, RPL28, RPL3, RPL32, RPL35, RPL35A, RPL39, RPL5, RPLP0, RPLP1, RPN2, RPS11, RPS14, RPS19, RPS2, RPS23, RPS5, RPS8, RRBP1, RSRP1,
RUNX1, S100PBP, SAMD4A, SBNO1, SCAF11, SCD, SDCCAG8, SEC16A, SEC22A, SEPTIN6, SEPTIN7, SEPTIN9, SERBP1, SERINC3, SERPINB6, SET, SF3B3, SFTPA2, SH3BGRL3, SIK2, SKA2, SLAIN2, SLC1A5, SLC25A13, SLC25A33,
SLC30A7, SLC30A9, SLC35F5, SLC39A9, SLC3A2, SMARCC1, SMC3, SMIM8, SMURF1, SMYD3, SNRNP40, SNRPD2, SNTB2, SNX1, SNX27, SNX4, SNX8, SNX9, SPAG9, SPAST, SPG11, SPIDR, SPRED1, SPTBN1, SRFBP1,
SRMS, SRP54, SRP72, SRSF4, ST3GAL2, ST6GAL1, STAT3, STEAP1B, STMN1, STRBP, SUPT5H, SUSD1, SWI5, SYCP2L, SYNCRIP, TANGO6, TARS1, TBC1D4, TBC1D5, TCF3, TET1, TET3, TFPI, THRAP3, THSD4,
TIMELESS, TJP1, TKT, TMCO1, TMEM165, TMSB10, TNRC6A, TPK1, TPX2, TRAF3, TRIM28, TRIM33, TRIM56, TRPC4AP, TSC22D2, TTBK2, TUBB, TUBD1, TXNDC12, UBA2, UBA52, UBAP2L, UBB, UBE2D2, UBE4A,
UBR3, URB1, URI1, USP20, VAV1, VEZT, VIM, VTA1, WARS1, WDR12, XPO1, XPO6, YARS1, YWHAG, ZC3H13, ZC3H7A, ZFP36L1, ZFP64, ZNF217, ZNF445, ZNF789, ZNF804B, ZRANB3, ZZEF1

Down-regulated or lower (499):
SNX29, CAPN7, BMPR2, MRPL13, MAD1L1, BACH2, TRAPPC10, TENT4A, CCDC91, PPP2R5A, MOB3B, TRIM27, MCAM, EPN2, SLCO2B1, NIPSNAP2, CDYL, SERPINA2, AGPAT4, EIF2S3, HNRNPC, PUM1, GALNT2, DNAJC7, LDLR,
FBXL13, FAM117B, CLASRP, CREM, FAM114A1, CMIP, TMOD1, DCUN1D5, FYN, HSDL2, IMMT, ATP11C, ETV6, IGSF1, INTS6L, GDI2, SAMD4B, CANX, TMEM116, KAT6A, FXR1, ATP11B, KSR1, RANBP10, ABHD3,
NEMP1, MDM2, CBFA2T3, KCTD3, ATAD5, MAML2, SSRP1, VCL, MARK3, PPIL2, CAB39, MRPS25, TOP3A, UBAC2, RANBP9, CRADD, TPM3, ZCCHC7, TBCK, PPM1G, GLCCI1, DCHS2, ZMYM4, IDE, RSRC1,
KDM3B, ATG7, VASP, GFPT1, TET2, USP15, ACSL4, PIP4K2A, RIPOR3, PRKCA, ANKRD13C, MUSK, HIC2, PIKFYVE, ATG10, GAPVD1, SMARCA2, GLUL, WDR36, KIF3B, UBE2K, CPED1, KHSRP, STAU2, DIDO1,
INTS7, ATP7A, PIGU, GLRX3, YWHAE, SGMS1, PRKD3, CAPZA2, AK1, HNRNPF, CARS1, GLG1, RCC2, CUL4B, PIR, RPL6, UBE2R2, DLG5, CD2AP, FARS2, SEH1L, MBD4, ADAR, HOMER1, FOXK2,
MBNL2, PAFAH1B1, APLP2, NUSAP1, DDX46, PPARD, FHIT, LYN, ZNF83, SCN9A, SFMBT2, CLTC, TMEM131L, IPO9, ILF2, AP3B1, BOD1L1, KCTD20, IGF2BP2, NEDD4L, NPRL3, NSD2, PPIB, WDFY2, ATAD2B,
TMEM168, SBF2, HMGCL, RHEB, EVL, LIMS1, KIAA0513, ARID1B, MSL2, POLR1A, DNMT3B, L2HGDH, AAK1, NETO2, DENND1B, SLC25A37, LTN1, SMG6, APTX, PAAF1, MEF2C, AGAP1, LIMK1, INTS8, TACC3,
ARID2, MBD5, MBNL1, CR1L, LARS2, PDE8A, DNM1L, SYNJ2, KANSL1, EPS15, TPR, ADAMTS3, HSPA9, SSX2IP, PTGES2, NFATC2, ARID1A, TNFAIP8, UBE3D, PDCD6IP, STAU1, KTN1, NIBAN1, NF1, NFAT5,
SUCLA2, ZBTB35, CLEC16A, MTG2, BMP2K, NPHP4, SND1, RBPJ, FAM222B, P2RX1, TMEM41B, NCK2, ATF7IP2, MYO19, TTL, CRLF3, GDNF, RBM33, SLC30A6, NAMPT, TAOK1, KDM4B, HSPA5, MSH3, DFFA,
RABL6, BPTF, PPM1E, CCDC138, USP34, AVL9, UHRF2, DMXL2, SMYD2, GALNTL6, HDGF, EPB41, RABGAP1, MFSD11, NGLY1, USP47, CFAP20DC, PKN2, ZYG11A, AGPAT5, CHPT1, DNAH14, PRKCB, NSMCE2, NR3C1,
GNGT1, NMU, RNF138, TMEM181, WNK1, ZNF644, TRIM24, HP1BP3, PEX14, RBM12B, CDC27, HDAC1, HBZ, CAMKMT, XPO4, MAP3K7, KIF2A, TNIK, TRMT13, GOLGA4, AFG2A, LONP2, KDM5A, FGD6, ANP32A,
PPRC1, ARL15, CHCHD3, BIRC6, NUP205, AMBRA1, MAN1A1, MMS19, PRELID2, EPC1, PPP2R5E, CDK4, YWHAZ, ACTN4, TANC2, RBM26, MICAL2, FAM13B, PA2G4, SNX3, SDHAF3, ZNF146, USP32, AKAP11, ANKRD11,
IPO7, OGDH, DCAF6, NUP98, DLGAP3, SLC6A6, FBXO42, EP300, NCAM2, PCSK6, DCAF10, UCK2, UBE2V2, RABGAP1L, HSPB1, SAFB, GCLM, PICALM, PROS1, UBE3C, TRIM37, EIF3I, ARHGAP35, YTHDF2, NIPBL,
EEFSEC, MGA, PTPRA, GARRE1, STK24, UBE2E3, MECP2, WDR76, CSE1L, SOS1, DPP8, UBE2L3, OSBPL3, CRKL, NDC1, SIPA1L3, TAF3, ABL1, LETMD1, TAF1, MTMR3, FGF13, TBC1D23, RPS17, PDCD11,
KLHL22, ERCC8, ARFGEF2, SATB2, ACTR3, ZBTB38, SPRED2, COPA, PABPC1, PPP2R2A, SLC25A17, DLG1, NOL4L, NPEPPS, PHF12, TOMM40, ESCO1, AOPEP, B4GALT5, ACYP2, TRAPPC9, EIF3J, DMTF1, SPIRE1, RALGAPA1,
SOX6, POLG2, PPP4R1, TNFRSF10A, CHD8, CMTM4, KMT2C, MIPOL1, DDX10, LUZP1, ADCY7, ICE1, PSMA1, SUPT6H, RYBP, PTPRC, RBM28, MFN2, MYADM, BRAF, NDUFAF2, CEP170, R3HDM1, ABCC5, PTPRS,
H2AC6, ZMYND8, ABI1, UBR5, MAPK8, GBE1, GSTP1, SLC2A3, KPNB1, LRIF1, SYK, FTH1, AHCYL2, SLC44A5, SMARCC2, ADIPOR2, DCTN4, POU6F2, SLC7A11, BAZ1A, PDIA3, VPS45, DENND1A, VPS13A, PDSS2,
NR2C2, ATP5MF, NCAPG2, RAB12, RBFOX2, NEK1, AKR1A1, NALF1, ABCB8, ARF1, ZBTB43, UBXN7, SEC23A, HNRNPA2B1, NCOR1, MAPK1, RPS18, SCLT1, XPR1, CRPPA, UBR2, NR2C1, ARHGAP17, ZFPM2, MLXIP,
H2AZ2, PKP4, TFR2, ELP2, ACTR3B, SSBP2, CCDC57, RBM39, STXBP5, SEC11A, TTC7B, TRAK1, CNTNAP2, CCSER2, SRPK1, JARID2, BRCA1, ST8SIA6, ZNF431, ERC1, UBR4, EXOC1, SUMF2, GRK3, ANKRD27,
QKI, SLTM, MAN2C1, BTRC, GPC5, KIDINS220, CEP192, SEMA4B, RNF115, ATAD3A, LTBP1, CDC14A, STAG2, CCNT2, DOCK9, YES1, GATAD2B, FASTKD1, HERC4, DDI2, MIER1, PIGN, PIBF1, ZNF804A

Gene list: K562 IOX2 1ΜM 24H
